Gene list: Stably Engrafted Mir-99 Lsks GSE101903 1
Species: Mus musculus
Database: Enrichr library RNAseq Automatic GEO Signatures Mouse
Study: GSE101903
Set type: genes differentially expressed between conditions of a GEO RNA-seq study

Up-regulated or higher (250):
1810055G02Rik, Abcb10, Abhd13, Add2, Akr7a5, Alad, Amd1, Ank1, Aqp1, Arl5c, Asf1b, Asns, Atg5, Atp1b2, B3galt6, Bag2, Banp, Baz1a, BC005537, BC037034, Blvrb, Bmpr1b, C1qbp, C1qtnf12, Ca1,
Cacybp, Camsap2, Cbfa2t3, Ccdc86, Ccna2, Ccne1, Ccne2, Ccng1, Cd24a, Cd55, Cdc45, Ces2g, Chchd10, Chordc1, Cited4, Cks2, Clca3a1, Cldn13, Clta, Cmpk2, Col5a1, Cox17, Cpe, Cpox, Crmp1,
Daglb, Ddi2, Ddit3, Ddx39a, Degs1, Dnaja1, Dnaja4, Donson, Dynll1, E2f4, Eef1e1, Ehd1, Eif1b, Eif2b1, Eif4a-ps4, Elovl1, Elovl2, Endod1, Epgn, Ephx2, Epn1, Ero1a, Exosc6, Fam241a, Fastkd5,
Fubp1, Gata1, Gatm, Gemin6, Gfap, Gfi1b, Gid8, Gm10053, Gm10273, Gm15542, GM15662, Gm336, Gm9797, Gna14, Gtf2h1, Gtse1, Herpud1, Hmbs, Hpcal4, Hpn, Hras, Hsp90b1, Hspa5, Hspa8, Hspe1,
Hsph1, Ifrd2, Isca1, Kcng2, Klf1, Klf13, Kpna4, Lars2, Lmcd1, Lrr1, Lsm2, Macir, Manf, Mapda, Marchf5, Mavs, Med20, Med7, Megf9, Mettl4, Mindy3, Minpp1, Mkks, Mns1, Mospd3,
Mpv17l2, Mrps22, Mylk3, Ncbp1, Ndc1, Ndufaf4, Nefl, Nfe2l2, Nfkbia, Nipa1, Noa1, Noc3l, Noc4l, Noct, Nptn, Nudt4, Nup35, Nxpe2, Oat, Odc1, Optn, Paqr9, Pcbp1, Pcsk1n, Pgp,
Phactr4, Phf10, Phf5a, Phlda3, Picalm, Pla2g12a, Plin2, Plvap, Pmaip1, Pnp, Polb, Polr1d, Pop7, Ppp4r2, Prmt9, Prps1l3, Prss50, Psmd11, Psmd9, Qng1, Rack1, Rasl10b, Rbm12b2, Rbm38, Rexo2,
Rhag, Rlig1, Rnf126, Rnf20, Rpe, Rpp38, S100b, Sac3d1, Samd14, Selenoi, Selenot, Sf3a2, Skp2, Slamf6, Slc11a2, Slc14a1, Slc15a4, Slc25a21, Slc25a38, Slc25a51, Slc45a3, Slc4a4, Smg8, Smim1, Sparc,
Sparcl1, Sphk1, Spon2, Sqor, Srm, Srprb, St3gal5, Stard10, Steap3, Stip1, Stom, Stradb, Syvn1, Tada2b, Taf12, Taf4, Tal1, Tent5a, Tfdp1, Tfrc, Timm10, Timm9, Tmem120b, Tmem208, Tmem216,
Tmem33, Tnfrsf19, Tomm22, Traf4, Trappc2b, Trmt44, Tspan33, Tspan8, Ttll12, Tufm, Ubac1, Ube2c, Ube2f, Ubxn7, Usp46, Vkorc1l1, Wdr26, Xbp1, Xk, Xrcc2, Zdhhc13, Zfp207, Zfp637, Zfp672, Zfpm1

Down-regulated or lower (250):
3830403N18Rik, 9030619P08Rik, Abca1, Abca2, Abi2, Abl1, Adgrg1, Adgrl4, Afap1l1, Aff3, Ak4, Akap13, Akr1c13, Als2, Angpt1, Anks1, Anxa4, Apcdd1, Apol7e, Arhgap31, Arhgef40, Arhgef5, Arid1b, Armcx1, Atosa,
Atp10d, BC016579, Bcam, Bcl2, Bin2, Brme1, Cand2, Capn5, Carmil2, Cav2, Ccdc149, Ccdc8, Ccm2l, Cd27, Cd34, Cd72, Cd93, Cd96, Cdkn1c, Cers4, Chd2, Cirbp, Col16a1, Col4a1, Col4a2,
Coq8a, Coro2a, Cpxm1, Crispld1, Csad, Csgalnact1, Csrnp1, Cul7, Cxxc5, Cyp2j6, Cyp2j9, Cyp4v3, Dapp1, Def8, Dennd3, Dipk1b, Dock1, Dok4, Dpy19l3, Dusp18, Dusp4, Ece1, Efcc1, Egr1, Ehd4,
Emilin1, Hlf, Epb41l3, Epb41l4b, Etv3, Etv6, Exoc6b, Eya2, F11r, F2rl3, Faah, Fbp1, Fkbp9, Fos, Fyn, Fzd6, Galnt6, Gata3, Gcnt2, Gem, Gimap1, Gimap5, Gimap6, Glce, Glt8d2,
Gm5111, Gprc5a, Gucy1a1, H1f0, Haghl, Hdgfl3, Hip1r, Hoxa9, Il11ra1, Il17re, Irf6, Itga6, Itih5, Itm2a, Jak3, Kazn, Kcna3, Kdsr, Khnyn, Kit, Klhl4, Kremen1, Laptm4b, Lax1, Leng8,
Lhcgr, Lmo2, Lrrn4, Lypd6b, Maged1, Maged2, Mamld1, Man2a2, Map4k1, Map7, Map9, Matk, Mcoln2, Mecom, Mef2c, Meis1, Mfge8, Mfng, Mpl, Mrgpre, Muc13, Myct1, Ndrg1, Ndst1, Ndufa12-ps,
Nfatc2, Nherf4, Nkx2-3, Nr1d2, Nr4a1, Nrgn, Nrxn1, Numa1, Nynrin, Ociad2, Oga, Osbpl1a, Otos, P2ry14, P3h3, Paqr5, Patj, Pcdhga6, Pcp4l1, Pde4b, Pear1, Pglyrp2, Pik3cg, Pik3ip1, Pim2,
Plcb2, Plcg1, Plekhm3, Plppr3, Plxna3, Pnck, Pramel3e, Prkch, Prkcq, Ptpre, Ptprs, Rab37, Rasa3, Rbpms, Rell2, Retreg1, Rhobtb3, Rigi, Rilp, Rnf122, Zfp36, Robo4, Rtl6, Runx2, Scarf1,
Septin6, Sft2d2, Sfxn3, Sh2d5, Shisa5, Sirt3, Slain1, Slc22a17, Slc44a2, Slc9a8, Slco3a1, Slfn9, Smad1, Smarca2, Smim10l2a, Snx30, Sorbs3, Sox4, Spata31f1d, Spns2, Sptbn1, Srsf5, St14, Tap1, Tap2,
Tes, Thsd1, Tie1, Tle2, Tle6, Tmem176a, Tmem176b, Tnfrsf13b, Tnfsf10, Trim14, Trim16, Trp53bp1, Ttc21b, Unc5a, Usp22, Utrn, Vipr2, Vsig10, Wbp1, Wls, Zfp512b, Zfp608, Zfp687, Zfp867, Zfp945
